BRD-K29395450_PIK-93_HS578T_24_h_10_um
Homo sapiens, Harmonizome dataset LINCS L1000 CMAP Signatures of Differentially Expressed Genes for Small Molecules

Set type: small molecule perturbation
Association: gene-small molecule associations by differential expression of gene following small molecule perturbation
Measurement: gene expression by L1000 assay

Increased expression (112):
- 1060P11.3
- ABCA8 (ATP binding cassette subfamily A member 8)
- ABCC3 (ATP binding cassette subfamily C member 3)
- ADD3 (adducin 3)
- AFF1 (ALF transcription elongation factor 1)
- AKR1C3 (aldo-keto reductase family 1 member C3)
- ALCAM (activated leukocyte cell adhesion molecule)
- AMIGO2 (adhesion molecule with Ig like domain 2)
- ANKRD10 (ankyrin repeat domain 10)
- ANKRD36B (ankyrin repeat domain 36B)
- APOD (apolipoprotein D)
- AZGP1 (alpha-2-glycoprotein 1, zinc-binding)
- BPGM (bisphosphoglycerate mutase)
- BRD2 (bromodomain containing 2)
- CCND1 (cyclin D1)
- CCNG2 (cyclin G2)
- CCPG1 (cell cycle progression 1)
- CD59 (CD59 molecule (CD59 blood group))
- CHI3L1 (chitinase 3 like 1)
- CMAHP (cytidine monophospho-N-acetylneuraminic acid hydroxylase, pseudogene)
- COL3A1 (collagen type III alpha 1 chain)
- COL5A2 (collagen type V alpha 2 chain)
- CSGALNACT1 (chondroitin sulfate N-acetylgalactosaminyltransferase 1)
- DKK1 (dickkopf Wnt signaling pathway inhibitor 1)
- DNAJB2 (DnaJ heat shock protein family (Hsp40) member B2)
- DPP8 (dipeptidyl peptidase 8)
- DUSP22 (dual specificity phosphatase 22)
- ETV1 (ETS variant transcription factor 1)
- F13A1 (coagulation factor XIII A chain)
- FABP4 (fatty acid binding protein 4)
- FAM8A1 (family with sequence similarity 8 member A1)
- FBN1 (fibrillin 1)
- FOXO4 (forkhead box O4)
- GABRP (gamma-aminobutyric acid type A receptor subunit pi)
- GLRX (glutaredoxin)
- GLS (glutaminase)
- GOLGA8A (golgin A8 family member A)
- GOLGA8B (golgin A8 family member B)
- GOLGB1 (golgin B1)
- GPC3 (glypican 3)
- GSN (gelsolin)
- H2AC6 (H2A clustered histone 6)
- HBP1 (HMG-box transcription factor 1)
- HGF (hepatocyte growth factor)
- HLA-E (major histocompatibility complex, class I, E)
- IDS (iduronate 2-sulfatase)
- ITGA3 (integrin subunit alpha 3)
- ITM2A (integral membrane protein 2A)
- JAM3 (junctional adhesion molecule 3)
- KCNN4 (potassium calcium-activated channel subfamily N member 4)
- KRT7 (keratin 7)
- KRT81 (keratin 81)
- LEPR (leptin receptor)
- LGALS3 (galectin 3)
- LINC00342 (long independently transcribed non-coding RNA 342)
- LPIN1 (lipin 1)
- LTBP3 (latent transforming growth factor beta binding protein 3)
- LUC7L3 (LUC7 like 3 pre-mRNA splicing factor)
- MET (MET proto-oncogene, receptor tyrosine kinase)
- MGLL (monoglyceride lipase)
- MIR22HG (MIR22 host gene)
- MT1F (metallothionein 1F)
- N4BP2L1 (NEDD4 binding protein 2 like 1)
- N4BP2L2 (NEDD4 binding protein 2 like 2)
- NCOA3 (nuclear receptor coactivator 3)
- NEBL (nebulette)
- NKTR (natural killer cell triggering receptor)
- NMRK1 (nicotinamide riboside kinase 1)
- NOVA1 (NOVA alternative splicing regulator 1)
- NRN1 (neuritin 1)
- NT5E (5'-nucleotidase ecto)
- NTS (neurotensin)
- OXTR (oxytocin receptor)
- PCDH9 (protocadherin 9)
- PHKA1 (phosphorylase kinase regulatory subunit alpha 1)
- PHLDA1 (pleckstrin homology like domain family A member 1)
- PINK1 (PTEN induced kinase 1)
- POSTN (periostin)
- PROM1 (prominin 1)
- PROS1 (protein S)
- PSD3 (pleckstrin and Sec7 domain containing 3)
- RABAC1 (Rab acceptor 1)
- RALGDS (ral guanine nucleotide dissociation stimulator)
- RARRES1 (retinoic acid receptor responder 1)
- S100P (S100 calcium binding protein P)
- SELENOP (selenoprotein P)
- SEMA3C (semaphorin 3C)
- SERPINB1 (serpin family B member 1)
- SERPINI1 (serpin family I member 1)
- SMAD3 (SMAD family member 3)
- SNHG32 (small nucleolar RNA host gene 32)
- SOX4 (SRY-box transcription factor 4)
- SRPX2 (sushi repeat containing protein X-linked 2)
- STX1A (syntaxin 1A)
- SYT1 (synaptotagmin 1)
- TENT5A (terminal nucleotidyltransferase 5A)
- TFF1 (trefoil factor 1)
- TFPI (tissue factor pathway inhibitor)
- TGFBR2 (transforming growth factor beta receptor 2)
- TIMP3 (TIMP metallopeptidase inhibitor 3)
- TM4SF1 (transmembrane 4 L six family member 1)
- TPBG (trophoblast glycoprotein)
- TPD52 (tumor protein D52)
- TPM2 (tropomyosin 2)
- TRPS1 (transcriptional repressor GATA binding 1)
- TSPAN5 (tetraspanin 5)
- TTC3 (tetratricopeptide repeat domain 3)
- VEGFC (vascular endothelial growth factor C)
- VPS28 (VPS28 subunit of ESCRT-I)
- XIST (X inactive specific transcript)
- YPEL5 (yippee like 5)
- ZNF217 (zinc finger protein 217)

Decreased expression (78):
CCNA2, PCLAF, GINS1, VRK1, DTL, NMU, MCM5, TIMELESS, RFC3, CDK1, WNT5A, CYB5A, MCM10, RFC4, NET1, PFKFB3, IGHM, LIG1, NDC80, FEN1, EIF5A, KDM5D, CENPU, RNH1, ATP1B1,
WT1, TYMS, RRM1, RGS1, MCM2, PCNA, CKB, GATM, DDIT4, HMGCS1, KIF20A, MCM6, ACP5, NUSAP1, FOXM1, TMEM97, HSPA2, DHFR, AQP3, TK1, PRIM1, ALDH1B1, SGK1, TACSTD2, NKX3-1,
MAOA, MLLT11, STMN1, FBXO21, ATAD2, CDC25A, CSTA, TNFAIP3, EHF, RFC2, LMNB1, MAP7, LOC100505650, ZWINT, CYCS, MELK, CDC6, S100A7, ABL1, MCM4, MYBL2, POLE2, ENO1, CDC42, RRM2,
BLVRA, GINS2, MCM3
